Screen: Cell-essential genes in OE21
Species: Homo sapiens
Database: BioGRID ORCS
Description: Genes with a Scaled Bayesian Factor (BF) greater than 0 were identified as fitness genes (hits) for this cell line in this CRISPR screen. The modified BAGEL analysis computed gene-level BFs by the sgRNAs by averaging them instead of summing them. A 5% FDR threshold was used.
Cells: OE21 (Esophageal Cancer Cell Line)
Setup: Timecourse, 14 Days
Phenotype: cell proliferation
Library: Human CRISPR Library v.1.1 (CRISPRn, knockout, Cas9)
Format: Pool, negative selection
Genes scored: 17995
Analysis: BAGEL
Hit criterion: Score.1 (Bayes Factor) > 0.0
Study: Behan FM (2019), PMID 30971826

Hits (1860):
NPIPA5, ALG1L1P, GPKOW, WDR77, WDR18, RINT1, RPS29, POLR3H, RPL38, TSLIG1, MYC, CRNKL1, NUBP1, RPL7, TRAPPC1, RSL24D1, TFDP1, RBBP4, ACTR2, RPP14, SUMO2, RPL19, RRN3, TIMM9, NAT10,
TRAPPC8, YBX1, WDR33, NUP155, TRMT112, RPA1, LYRM4, WDR75, BCAS2, HNRNPK, EIF3B, PRELID1, EIF6, KCMF1, NOP16, EXOSC9, GSPT1, ESPL1, SUPV3L1, LSM7, DDX49, ATP6V1A, PPAN, ATR, YARS1,
EEF2, PRMT5, RPL22, COPS5, RPL36A, KIF23, EIF3D, NOP56, CPSF3, ANAPC1, EIF3M, UBE2G2, UBR4, GTF2A2, HINFP, RASA4, NARS1, GRB2, DBR1, PPIA, RPL13, PSMC6, DNM2, FAM86B1, TOP2A,
MARS1, UXT, RMP24, COPB1, NAA50, CCNA2, COPB2, AURKB, PSMB2, TUBGCP4, PAFAH1B1, ACTR10, MED11, GPN2, INTS11, RPL7L1, ENY2, LAS1L, PSMA1, PCNA, LTO1, CLP1, RACGAP1, PSMD3, FCGR1BP,
ARL2, RPL10A, GTF2B, SAP30BP, GNL3, RPL23, TRNT1, POLR2K, QARS1, ADAR, SRSF1, MED31, NUTF2, UBTF, SNRPB2, POLR2G, PSMB4, ALG2, NCBP2, ACO2, SEC61A1, CIAO3, ORC6, TXNL4B, SOD1,
POP5, RPLP2, LSM3, HYPK, UBE2I, ISCU, DAD1, WEE1, WDR43, VCP, USP39, UPF2, UBL5, UBA52, POLR1F, TUBG1, TRAPPC3, THOC2, SRSF3, SRP54, SRP19, SRBD1, SPC24, SNRPG, SNRPF,
SNRPE, SNRPD3, SNRPD1, SNRPA1, SNRNP200, SMU1, SF3B5, SF3B4, SF3B3, SF3B6, SF3A3, SF1, SARS1, SACM1L, RUVBL2, RRM1, RPSA, RPS8, RPS7, RPS4X, RPS3, RPS28, RPS23, RPS21, RPS20,
RPS19, RPS18, RPS16, RPS15A, RPS15, RPS12, RPS11, RPL8, RPL6, RPL5, RPL37A, RPL36, RPL34, RPL32, RPL31, RPL30, RPL3, RPL27A, RPL26, RPL24, RPL23A, RPL21, RPL18A, RPL17, RPL15,
RPL12, RPL11, RPA3, RHEB, RGPD6, RCC1, RAN, PUF60, PSMD6, PSMD12, PSMD11, PSMC5, PSMC4, PSMC3, PSMB3, PSMA6, PSMA3, PSMA2, PRPF38A, PRPF31, PRPF19, PPWD1, POLR3B, POLR2C, POLR2B,
POLR2A, POLD1, PLK1, PLGLB2, PHF5A, PHB2, PHB1, NSF, NOP58, SNU13, MED6, MAK16, MAD2L1, LSM2, KRTAP5-10, KIF11, IARS1, HSPA9, H2BC15, H2BC7, H2BC3, GTPBP4, RACK1, ERH, EIF4E,
EIF4A3, EIF4A1, EIF3F, EIF1AX, EFTUD2, EEF1A1, DTL, DHDDS, DDX56, DARS1, CSE1L, CKAP5, CENPM, CDK7, CDK1, CDC27, CCT8, CCT3, CCNK, BIRC5, BCL2L2-PABPN1, BANF1, ATP6V1C1, ATP6V1B2, ATP6V0D1,
ATP6V0C, ATP2A2, ARMC7, ARIH1, ANAPC10, ABCE1, XRCC6, NEDD8, RPP38, VPS28, XAB2, SUPT16H, SEC13, NCBP1, CAPZB, HNRNPL, HSPE1, PMF1, YJU2, PRELID3B, PCBP2, KANSL2, POLR3A, PLK4, CTDP1,
CDC45, SSU72, CDK9, HMGCS1, TPX2, HAUS6, RFC5, CCND1, PAM16, NFE2L2, LSM5, RPLP1, GTF2E1, PRPF8, RBM17, ABCB7, CENPW, PSMG4, PREB, MCM3AP, VIRMA, PKMYT1, POP1, EXOSC2, SS18L2,
ZPR1, NUP85, SEH1L, PPP1R8, FBXO5, SRSF2, U2AF1, ERCC3, NKAP, MFAP1, CENPC, PSMA5, SPC25, TICRR, MTREX, RPA2, RANGAP1, EIF3A, DHX9, TUT1, PSMA7, MAT2A, RPAP1, NRDE2, THOC7,
RPF2, POLR2H, PNPT1, DDB1, GOSR2, LONP1, GTF2E2, LSM4, RGPD2, ATP6V1H, MDN1, SNW1, TUBA1B, TSR2, NUF2, BRF2, MCM2, MED20, DKC1, PAK1IP1, TSR1, ILF3, MCM5, SMC1A, CSNK1A1,
DDX54, SNRNP27, NOL10, SKIC8, CHCHD4, PPIL2, PCBP1, FARSB, CCNH, RBMX, TIMM13, UPF1, SRSF7, METTL16, PDCD11, DDOST, POLR2F, GET3, SYMPK, PRC1, PGGT1B, TEX10, UBE2N, OGT, GET1,
ACTL6A, MEPCE, CHEK1, PRAMEF6, NIFK, RMP64, NUP88, SMC4, TMED10, INTS2, GINS2, SCFD1, BUB3, ZBTB35, DHX37, RBX1, PFDN6, TTC27, CHM, INTS9, STRAP, RPS13, EIF2B2, RAD51, HAUS1,
MED4, RPLP0, IGBP1, EIF3CL, DDX47, PSMB5, CENPK, PPP1R12A, CDC42, EIF5A, KPNB1, NIP7, CDC16, PRIM1, GINS1, TIMM17A, NSA2, INTS4, DDX21, CINP, SNRNP25, RAE1, RFC4, NOTCH2NLA, GGPS1,
NEDD1, FDX2, EIF2B3, VPS25, BTAF1, NUP160, TSG101, CDC5L, SKP1, SUPT6H, ELOB, VARS1, CHAF1A, CENPN, RCL1, RRP12, HEATR1, RSL1D1, PRPF38B, HAUS7, EIF2S3, RFC2, PCID2, PRPF4, USP5,
ZCCHC9, AK6, WDR82, LARS1, KIN, DUT, HDAC3, PSMB1, TUBGCP6, POLD3, TBCD, UBA1, CDC23, BYSL, CHAF1B, SBDS, GPN1, RHOQ, STX4, THOC5, CDK11A, CENPA, CDC7, NOL9, NVL,
WDR1, RPS27A, TP53RK, HJURP, UTP4, TPR, UFD1, EPRS1, DYNC1I2, USPL1, TBCA, POP4, INCENP, HAUS5, SNRPB, PDPK1, CARS1, CSTF3, ARCN1, TBCB, ATP6V1E1, POLR2D, EIF3I, DHX8, DTYMK,
KARS1, PTPN11, CPSF2, GNL3L, RRM2, NPLOC4, TRIAP1, DONSON, PSMD1, RPS5, XRN2, TARDBP, NELFCD, NSL1, RBM25, UTP6, RPL35, PTPN23, NCAPG, UTP20, TOP1, SDAD1, RAD17, PRPF40A, MRPL34,
LIN52, PSMD2, SAMM50, RPL14, EIF2B4, WARS1, ARPC4, TARS1, RIOK1, RBM14, PSMB7, KAT8, THOC3, SNUPN, SART3, POLR1B, RAC1, ELP2, NAA15, NXT1, NAPA, ABT1, EIF2B5, COPS8, CMPK1,
BMS1, SDE2, MZT1, DDX20, INTS5, MED28, POLR2E, TOPBP1, LUC7L3, PFDN2, BUD23, ZNF705D, CCT2, GINS4, GPS1, IMP4, H2BC9, CWC22, TRAPPC2, PMPCA, CENPE, PPP4C, HAUS3, DDX18, ETF1,
GEMIN8, ELP3, EIF1AD, ATP1A1, SLU7, DCTN6, RTEL1, LTV1, CRCP, URI1, DDX39B, RNF113A, CHMP2A, PSMD13, MTOR, RIC1, NUP205, SRFBP1, RRP1, UTP18, RABGGTB, FARSA, INTS6, TUBB, CDC20,
METAP1, DDX19A, HAUS4, NDC1, NRF1, PHAX, SRPRA, RPL18, BOP1, POLR2I, GEMIN5, RBBP5, HCFC1, PWP2, TONSL, COPA, POLD2, INTS8, SGO1, DDX42, SNAPC3, NUBP2, RPS24, TXNL4A, TRAPPC11,
XRN1, NUDT21, PSMD14, FCF1, DHFR, SF3A2, CDC123, NOM1, RPP30, PPP1CB, PRAMEF5, ALG11, COPG1, EIF3G, NOPCHAP1, SNRPD2, POLA1, SF3A1, ZRSR2, IMP3, ILF2, RIOK2, SPOUT1, RUVBL1, RPS9,
DDX10, U2AF2, NOC4L, RBMX2, TTC1, NOP10, PSMD4, PLA2G10, ELAC2, TRIM49D1, POLR2L, RARS1, SPDL1, DGCR8, RRS1, DDX59, NAA38, CHMP7, POLR3C, RNGTT, NOC2L, NUP93, SYF2, PES1, DPH3,
CHERP, PPP1R35, AAMP, AKIRIN2, ATXN10, TAF1, MRPL27, RNPS1, CPSF6, MPHOSPH10, FIP1L1, CCT7, WDR46, BRF1, SIN3A, NPAT, NHP2, WDR70, PLRG1, RPN1, H2AC14, OSGEP, WDR36, PSMC1, GARS1,
TTK, RPL13A, NOL8, SNRNP70, ISY1, GEMIN4, CPSF1, ALDOA, BCCIP, CCT6A, RPP21, EXOSC6, PRPF3, AQR, PPP1R11, IFITM3, RPS14, POLR3F, STX18, TUBGCP2, DDX5, SON, MRPL45, SPCS3, POLE2,
SENP6, H2BC4, GTF2H2C, MYBL2, BET1, RPL4, GTF3C5, SUGP1, FTSJ3, TANGO6, RRP9, TYMS, TNPO3, COPZ1, PGD, COPS2, SLC33A1, ATP6V1G1, ATP6V1D, EIF3C, ERCC2, MAX, LSG1, UBE2L3, WDR7,
CNOT9, TFRC, SNAPC4, RPS10, MCM6, TIMM10, CFAP298, CNOT3, ACTR3, RPL27, CMTR1, H2AC17, SSX2, MTBP, SBNO1, DROSHA, DHX36, RBM22, AFG3L2, SLC35B1, TUBA1C, SMG6, TACC3, CDT1, NUS1,
IPO13, SAE1, RPS2, EIF2S1, KRTAP9-4, EEF1G, NPM1, RPP40, ELOC, TAF1C, SNAPC2, ARFRP1, NELFB, PDRG1, SMNDC1, ISG20L2, PMF1-BGLAP, YAE1, POLA2, SPCS2, ZNG1C, NAA20, NGDN, BRIX1, DYNC1H1,
LSM11, UBE2D3, RFC3, COPE, TCP1, RPS6KB1, DMAP1, TOP3A, HNRNPC, PNN, OPA1, RAD1, NOL7, NLE1, TXN, XRCC5, YKT6, ANKLE2, FNTA, FUBP1, PPP1R7, NOL6, CDC73, THOC1, DHFR2,
NMD3, WDR3, CHCHD3, EXOSC4, MRPL36, DDX52, NOL12, GTF3C1, RRP7A, SKA1, PDCD7, NMT1, DHX16, GET4, POLR1C, BUD13, DNTTIP2, GTF2H1, NUP43, RBBP6, CCT4, MED30, UTP25, RNMT, EXOSC8,
ALG1, SEM1, SMG5, H2BC11, NOP14, NFYB, TBL3, HTATSF1, TINF2, GEMIN6, CEBPZ, PSMA4, CIAO1, GTF2H2, ATP5F1A, WBP11, TIMELESS, MRPS5, HNRNPH1, MCTS1, CDC37, KRTAP5-11, EXOSC3, ANAPC4, MED27,
CEP192, DNM1L, CIAO2B, DDX27, FAM32A, MED14, UTP11, NBAS, AP2M1, WDR12, CHMP6, DENR, RBM19, CRKL, LIN54, PA2G4, KANSL3, SYS1, AIFM1, HAUS8, UBA2, EIF1, GMPS, DHX15, ALG13,
ZBTB11, MMS22L, NAA25, RPS6, RABGGTA, DCTN5, TSEN54, UBAP1, SNAPC1, TPT1, AFG2B, PPA1, NOL11, DSN1, SRCAP, PWP1, LSM10, GTF3C2, CTNNBL1, NUCLEOLIN, RPL35A, NUP98, MCM3, POM121C, TUFM,
GTF2F2, ABCF1, SSX4, PDCD5, MRPL57, EXOSC7, KRTAP5-6, COG8, CTCF, PPP1R10, MRPL41, VDAC2, RTF2, CAPRIN1, NUP214, UBA6, GEMIN7, MED18, ZNF407, TOMM22, STIL, NUP133, AARS1, SASS6, SACK1D,
THAP1, RPAP2, NRBP1, TBC1D3F, HNRNPM, ANAPC2, PRPF18, SNAPC5, WDR5, ZBTB17, GMPPB, EDF1, BUD31, GUK1, NCAPH, PPP1R15B, HARS1, SNRNP35, PSMG3, SETD1A, SF3B2, CCDC59, CLNS1A, TRAPPC5, NAPG,
ECT2, RPL28, U2SURP, RPAP3, KRR1, PISD, MRPL48, SSB, PRMT1, TRAPPC13, MRPL54, DNAJA3, TTI2, KRTAP5-3, SFPQ, AATF, ZCRB1, HUWE1, DDX51, DCTN3, STXBP3, URB2, CLTC, RFC1, POLR3K,
ICE1, MTPAP, VPS37A, TUBGCP5, TUBGCP3, EEF1B2, H2AC6, INTS3, SMC3, NUDC, SNRNP40, ERBB3, KLF5, EIF5, BCLAF1, VHL, PRPF6, ECD, SUPT5H, HSPA8, AP2S1, PPP2R1A, FSAF1, TOMM20, COPS4,
RPTOR, ADH5, MRPL47, BNIP1, SLC25A5, RPN2, NUP54, PAXBP1, ZWINT, DAP3, FBL, POLE, ATP6V0E1, FOXK1, SRPRB, URB1, MT1E, BRD4, C19orf53, MCL1, PPP1R2, MMS19, ANAPC5, INTS7, RNF20,
TFIP11, DNAJC17, PPP2CA, INTS12, AFG2A, RPL37, IPO7, ZNG1A, KRTAP5-1, BCL2L1, CUL3, SRP9, RPF1, TMA16, EIF2S2, RBM28, INTS10, ELL, EIF3E, SRP68, CHMP4B, OIP5, NAA10, RFT1, FAF2,
KIF18B, SARNP, ATP6V1F, SMC2, HNRNPU, RTCB, CCAR1, LEMD2, CACTIN, PABPN1, EIF5B, SRRM1, H2BC13, MRPS21, ZMAT5, USP37, WDR25, TTI1, LSM6, RAB6A, HIKESHI, ATP6AP2, 729574, NUDT4, MRTO4,
RRP15, COX17, ANLN, CCDC174, TMA7, MIS12, CDC6, NUP153, NUP35, RBM48, CFAP20, C12orf75, TOMM40, DNAJC9, DPY30, GLE1, PGAM1, AIRIM, POLR1D, SAP18, CSNK2B, TAF1A, ZNF443, TELO2, TDP2,
ALG10B, RPRD1B, RBM39, SPDYE1, AHCTF1, EXOC3, H3-4, INO80, CENPI, MRPL4, METTL17, PELP1, COG1, MRPS14, ELP1, POTEM, SHQ1, ACIN1, HAPSTR1, MED21, RAB1B, SSRP1, H3C13, METTL14, TRIP13,
PSMC2, TAF1B, YJU2B, RPE, GPN3, SLBP, ACLY, TMEM258, MED7, CYCS, ATP6AP1, CCT5, GNL2, NASP, NKAPD1, BIRC6, PCF11, MED17, GGTLC1, BUB1B, EXOSC5, FAU, VPS52, CNOT1, NACA,
GGTLC2, MCM10, ATP6V0B, DR1, FAM86C1P, ASH2L, UBE2V1, YWHAE, URM1, ZBTB41, DIS3, HNRNPF, CLSPN, POMP, GBF1, MRPL17, PSMG1, EIF5AL1, SRSF6, G3BP1, ELP6, CLPB, TTF1, CDCA8, COX19,
RNPC3, GTF3A, BUB1, LLPH, RAB7A, SEC61G, LIN9, EFL1, ADSL, CWF19L2, CMC1, TIMM44, CENPQ, SLC39A10, GOLGA6A, UBB, BAMBI, MRPS6, SKA2, SNAP23, WWTR1, RTTN, ESF1, CDK6, XPOT,
POLR1E, MCPH1, ZNF486, DDX41, MASTL, CFL1, SCD, ARGLU1, FNTB, EIF4B, MRPL11, RWDD4, DRG1, PSMB6, POLR3E, COP1, MED10, BANP, HEXIM1, MCM4, SUDS3, IER3IP1, ZNF830, COX20, CYP3A43,
USP10, ZNF236, RPS19BP1, ALYREF, ARHGAP11A, NDC80, FNBP4, GAR1, PPP4R2, TRRAP, FXN, IARS2, LAMTOR3, FAR2, RAMAC, MIX23, MRPS34, RRAGA, XPO1, PGAM4, PPIL4, COG3, RAB5C, TM2D2, HMGCR,
MRPS2, KLF16, POLR1H, PTP4A1, DDX23, IDH3A, RAB18, SLC4A7, RBSN, SMURF1, DCTN2, CXXC1, MRPS10, MRPL42, RAB1A, TRMT5, SMS, ZNF207, NDUFAB1, IFNA4, CKS2, TFB1M, UGT1A5, PSMD7, TRIM37,
UTP14A, LAGE3, LCE1F, ORC1, LIMS3, NFYC, MRPL38, GRPEL1, MRPS33, AP2A1, EGFR, WNK1, ZC3H8, POTEI, ANKRD49, WDHD1, KRTAP4-8, CTU1, KLHL12, MTERF2, CCDC86, DUXA, ELP4, PIP5K1A, GTF3C3,
TRMT10C, CRLS1, GAK, EIF3J, COX7B, TADA2A, APIP, SHLD2, ZNF559, UTP15, KNL1, MRPS25, GRXCR2, GGT1, MRPL32, PRKRIP1, MLST8, MRPS35, RPL36AL, RGP1, PIK3R4, ISY1-RAB43, SLC39A7, DNAJC8, GRWD1,
NDUFB3, SUGT1, DDX24, LETM1, TUBG2, LRRC28, PCYT1A, RBM33, ANKRD36, HMGA1, TIPIN, H2AJ, HMGN2, RBM44, CENPL, KMT5A, ACTB, C5orf15, PSMG2, RBM8A, VPS16, CD52, PRP4K, MRPS18C, HEPN1,
LIMS1, SFTA2, SRRT, SRP72, TIAL1, NCAPG2, RANBP2, ATP5F1B, RTRAF, BOLA3, RAB10, VPS45, HSCB, DYNLL1, H4C11, PYROXD1, PAPOLA, NCKAP1, GTF2IRD2B, MRPL10, ESS2, GIPC2, HEATR6, CIAPIN1, RBM7,
DDX46, ZNF335, IFNA21, SMG1, THG1L, HSP90B1, VDAC1, NELFA, MRPL23, HSPA5, CCDC12, ZZZ3, NUP50, IK, RBBP8, PPAT, CDC40, RNASEK, EXOC1, CEP97, COXFA4, PTPN20, RBMXL1, STRIP1, KIF4A,
SVBP, H2BC6, DYNLRB1, BNIP3, SNAPIN, ORC3, TCOF1, MIS18BP1, BDP1, POP7, GNB1L, CD3D, MRPL33, ATP5PO, MRPL37, MRGBP, AURKA, PAPPA, ZNF574, MRPL9, MPHOSPH6, MAGOH, LGALS9, RGS13, ARL1,
ITGB1, SF3B1, HCCS, FAM25A, ANAPC11, HGS, TCEAL3, WDR83, MED9, NOMO1, MAD2L2, PPP1CA, GTF2A1, MRPL3, ARF4, TIMM23, CACNG2, ATP5F1D, TCERG1, PIK3CA, MED12, SMARCE1, PNO1, MTIF2, TPRKB,
NOP2, KAT5, PSRC1, ALG14, NUP62, CAB39, LRPPRC, UBE2NL, H2AB1, MFN2, HAUS2, EXOSC1, PRCC, PPIL1, RASGRP2, NOP9, PPP2R1B, PIGC, ATP5PD, MRPL50, TSFM, VARS2, PIK3C3, SMARCA5, SFSWAP,
CHMP5, HSD17B10, DDX6, EXOC7, GTSE1, TEX46, COX7C, SNRPC, BACC1, BAZ1B, ATRIP, RPUSD4, SCYL1, EBNA1BP2, DYDC1, MYSM1, UQCRQ, ERVW-1, EEF2KMT, SMARCB1, KIF2C, ZNF212, GOLT1B, UBA3, TUBE1,
FMC1-LUC7L2, GTF2H4, CDIPT, NKAIN2, HMGXB3, PKN2, ATF2, LUC7L2, DHX33, TIMM29, TM2D1, NUFIP1, DIPK1A, GFM1, MRPL58, UQCR11, MAU2, NSMCE2, YTHDC1, OTOP1, DHX38, SVIP, MRPL20, DAP, POTEJ,
MYBBP1A, RPAIN, SOX2, MED22, LENG8, MRPL44, DYNC2LI1, H2BC8, FAM133A, SHC1, TBCC, HUS1, ADAT3, EFR3A, THAP5, TAF2, MAPRE1, SCG5, TUBD1, MAFG, CTR9, DEPDC7, TXNDC9, AK2, VPS53,
ARPP19, LCE3D, PPRC1, PFN1, KANSL1, OSBP, DDX11, SCARF1, H2BC12, NCAPH2, FAM91A1, MRPS22, ANGPT1, CT83, CHCHD1, EWSR1, CFAP47, MRPL19, CDCA5, VRK1, NFYA, STN1, SYT15, RAD9A, POLRMT,
ING3, DIDO1, HIGD1A, RBM18, DEXI, TARS2, EGR2, MPHOSPH8, ADSS2, RPL10, MOB4, COG6, PPIE, GAB1, USP17L5, TRIM14, TGS1, SRSF11, TBP, EIF1AY, MRPL43, TIMM22, ZNF143, GPBP1L1, GEN1,
AMD1, PMPCB, GPCPD1, TMEM183A, MCRS1, MRPS24, IFNL2, UQCRH, PRKG1, DBF4, GNG5, CAMLG, NCAPD2, CRCT1, HSPA13, LGALS9C, TFAP4, H2BC26, SAFB, TVP23C, IQGAP1, ASNS, PGK1, ASCC3, ZRANB2,
IL5, LTF, TPI1, E2F4, GABPA, FEN1, DICER1, TMEM97, FKBPL, FKBP1A, MRPS26, INTS15, SLC9B1, SEC63, CCNYL1, TAF6, PIK3R1, RAP1B, UQCRB, NANOGNB, C9orf78, GTF3C4, MAD2L1BP, ZNF674, RICTOR,
POGZ, NFS1, SMG7, RPL26L1, PPP2R3C, FBXW11, DHX30, CBX3, TRIM49, AARS2, KRTAP10-3, KRTAP19-6, GTF2I, ACTR8, IL2RA, POU5F1, SOS1, CYFIP1, ALG8, RPRD1A, SLC6A8, CTC1, TNPO1, GSK3B, USP8,
MTERF4, CLTA, E4F1, DRD5, LCE1A, CDK2, HSF5, STT3A, L3MBTL1, SNRNP48, TIPARP, RFK, TIMM8A, PTMA, CTU2, DEFB106B, TAF12, RSRC2, HOXB9, KRTAP4-11, RUMY4, H2AC4, UBE2C, ADAM10, DEFB129,
IRF2, ZNF705G, UBAP2L, TBC1D10C, TBC1D20, TGIF1, ITM2B, LARS2, AP1S2, FAM133B, TAF8, PPP3CB, NELFE, GTF2IRD2, KRTAP12-4, TAF7, CEP70, KRTAP9-2, PELO, SAMD9L, ATG3, PERP, ADAMTS10, DNMT1, ZFAND1,
VNN2, NOB1, DDX1, GPR34, ZNF730, TCEAL9, FKBP9, GSTA5, IL36G, TADA3, MRPL51, PCMTD1, RSPH9, BRCA1, PNISR, SDHC, MRPS28, IMPDH2, BPTF, CNOT7, EP400, CELSR2, DENND1C, ICE2, BARD1,
PCDHGA1, NAF1, MRPS31, OCM2, CCDC51, FNBP1, ATP5F1C, LCA5L, SCGB1C1, DERL1, EHMT2, GMPR, SLC25A28, ATP5MG, LOX, MRPL21, ZBED11, CCDC77, ISCA2, RFPL2, NAE1, ACTR1A, CENPH, JPT1, PFDN1,
NPBWR2, TEAD3, NDUFA1, RLIM, CCP110, AP3S1, MIEF1, VPS13D, UFC1, KIAA1143, KCNU1, LEMD3, TAMM41, ELF1, FIS1, KDM2A, DPAGT1, PRR3, GPR61, BRD2, POLR1A, H2BC5, YY1, MRPL28, PDZD9,
KISS1, RARS2, CNN2, ATP5MGL, SSR2, SPANXN3, LRP12, GINS3, NCK1, CDAN1
